CPC018 A375 6H-BRD-A95696820-10.0
Homo sapiens, Enrichr library LINCS L1000 Chem Pert

Set type: genes differentially expressed after treatment with a drug or compound
Resource: https://clue.io/

Up-regulated or higher (15):
PTMA YRDC ADCK2 ITGBL1 NRF1 KIAA0509 NRTN BMP3 CYP1A2 ITGB4 MARS1 CNPY3 NRSN2 NR4A2 KCNK15

Down-regulated or lower (25):
ALX3 CCDC92 CCL18 CES2 CHD8 CHM CLDN7 COL8A1 DHRS2 DNAJC4 EIF2B3 EPS8 FAM114A2 FUBP1 GRN HHEX ITGB3 NPBWR2 NUDT9 PMPCA PRB1 PSMC6 RUVBL1 ST3GAL6 ZSCAN5A
